Organism: Homo sapiens
Source: Enrichr library LINCS L1000 Chem Pert
Set type: genes differentially expressed after treatment with a drug or compound
Resource: https://clue.io/

Up-regulated or higher (50):
CHI3L1 MMP11 CTSK BLNK RAB31 ORM1 BCL6 TMT1A PPL ABHD4 COMP FGG COL11A1 YPEL5 KDM5D SOX4 POU2AF1 GAS1 FAM30A RPS4Y1 NACC2 FGFR2 ELF3 TSC22D3 MFAP5
ASPN SULF1 COL10A1 BAMBI ACKR3 IGHM CD52 TNS1 CYFIP2 CES1 H1-2 CEBPA RETREG1 HMOX1 SULT1A1 IL1RN CLU STX1A AGL EIF1AY TLE1 GSN DDX3Y MINDY1 FZD5

Down-regulated or lower (35):
- ADORA2B (adenosine A2b receptor)
- AK4 (adenylate kinase 4)
- ALDH1A3 (aldehyde dehydrogenase 1 family member A3)
- CA12 (carbonic anhydrase 12)
- CAV1 (caveolin 1)
- CCND1 (cyclin D1)
- CD44 (CD44 molecule (IN blood group))
- CD81 (CD81 molecule)
- CFLAR (CASP8 and FADD like apoptosis regulator)
- CRABP1 (cellular retinoic acid binding protein 1)
- CXCL1 (C-X-C motif chemokine ligand 1)
- CYBRD1 (cytochrome b reductase 1)
- DIRAS3 (DIRAS family GTPase 3)
- DUSP4 (dual specificity phosphatase 4)
- EIF5A (eukaryotic translation initiation factor 5A)
- ETV5 (ETS variant transcription factor 5)
- FABP7 (fatty acid binding protein 7)
- FOSL1 (FOS like 1, AP-1 transcription factor subunit)
- GATM (glycine amidinotransferase)
- IER3 (immediate early response 3)
- ITGB5 (integrin subunit beta 5)
- LTF (lactotransferrin)
- NETO2 (neuropilin and tolloid like 2)
- PFKP (phosphofructokinase, platelet)
- PHLDA1 (pleckstrin homology like domain family A member 1)
- PLAT (plasminogen activator, tissue type)
- PRMT1 (protein arginine methyltransferase 1)
- RGS10 (regulator of G protein signaling 10)
- SERPINE2 (serpin family E member 2)
- SOX9 (SRY-box transcription factor 9)
- SPRY2 (sprouty RTK signaling antagonist 2)
- TFF1 (trefoil factor 1)
- TFF3 (trefoil factor 3)
- TFPI2 (tissue factor pathway inhibitor 2)
- TRIP13 (thyroid hormone receptor interactor 13)

Set: LJP005 BT20 24H-trametinib-1.11
